Silenced gene: GFY
Species: Homo sapiens
Database: CM4AI KOLF21J CRISPRi Gene Perturbation Atlas, Harmonizome

Up-regulated genes (228):
POLR2J2, CIMIP4, PCDH20, MLN, APOL3, VIM, HPX, RAB2B, HMGCS2, PHF21B, SACK1A, KCNK13, MUSTN1, HES7, BRINP3, MR1, TRIM14, CDH5, FIBIN, PCDHB10, ANXA1, FTSJ1, CPB2, SNPH, DBH,
WBP2NL, MAMSTR, A3GALT2, APOB, GALR3, SDSL, SLC30A8, TNFAIP1, KLK14, PLK5, DPPA3, CCL25, GDF10, CSNK1A1L, TMEM236, TNFSF9, IL12RB1, SLC16A8, UPP2, CFAP47, TIGD6, KIF4B, HNRNPA1, ACR, GATA6,
EGLN2, MSLN, IGSF6, MAP3K2, CLCF1, KCNJ2, SLC6A2, ACP2, GLT1D1, CTSF, CSNK2A2, ZNF112, COL6A2, SH2D6, KLK7, PSTPIP1, TMEM178A, C1QL3, SRPRA, TMEM43, TYW5, PADI3, RPAP2, PLCD4, ZNF441,
FRMD7, POPDC2, ACTL8, C7orf33, GPR12, ARFRP1, GABRD, ARHGEF15, ACOT12, ROPN1L, SETSIP, MCHR1, DNAI2, SLC23A1, WNT4, MMP20, SST, CTCF, CAPN3, BIRC3, TKTL1, C22orf39, HSF2BP, ATP2B3, CLEC4C,
SYT15B, RAB40A, MEGF11, TTLL9, BARHL1, TEX52, CACNA2D4, LCP1, SYTL4, NXPE2, ZAR1L, SULT1C4, DMRTC1B, SMG1, TIGD7, SH3RF2, HTR3A, KCNIP3, C6orf52, H2BW2, CAMK2G, MESP2, FER1L6, ALKAL1, NT5C1B,
C16orf86, GOLGA6L4, KCNA6, ANKK1, OR6F1, ABCB11, PCDHB13, ZFP36, GIPR, LIF, PKD1L1, SH2D7, POPDC3, ASGR2, HPGDS, GPR52, VWA7, CHRNA1, CMPK2, NOTCH4, CHAD, LYL1, PCDH19, DUSP26, PRP4K,
RNF227, CA1, UPK1B, LRTM3, LY6H, UPB1, SLC7A2, TMPRSS11F, TACR2, SCN3A, SQOR, CSNK2A3, CNR2, LPAR5, HHEX, EPHA6, PAK1, IFT70B, PGBDF, GPR101, DDC, HES4, NPAS4, CFI, RUNDC3A,
SPAG4, CFAP276, LCP2, ERVV-1, CFAP206, SPATA45, CLIC5, MLC1, NOL8, TMOD1, TLR4, NFIX, YARS1, WEE2, DHRS2, PIAS4, LAPTM5, PABPC1, LOC124905976, TBCEL, CPA2, C11orf16, PYHIN1, CD177, ATP1A4,
KLHL35, POLR1B, P2RX6, ERCC2, PROK1, CLTA, SPG7, RIMBP2, DNAH12, COPG2, MAGEB17, ARHGAP15, PLBD2, AKAP7, ZBTB16, HEATR9, BEST3, CEBPA, SLC30A10, ESPNL, LDHAL6B, CNGB3, GPR75, CCN3, SHD,
COL8A1, LGSN, FKBP2
